Organism: Homo sapiens
Source: Enrichr library RNAseq Automatic GEO Signatures Human
Set type: genes differentially expressed between conditions of a GEO RNA-seq study

Up-regulated or higher (250):
DOC2A, AC006509.7, ARPIN-AP3S2, ZNF284, PARGP1, TMEM130, RP11-45M22.4, SEPTIN14, SLC30A7, SDSL, RP11-290H9.2, RP11-136C24.3, PEX16, CA6, NDUFAB1, ORC3, LGALS4, AQP7, PTGS2, ZNF365, CEMP1, VCPIP1, PI4KAP2, NIPA1, ZNF677,
ZNF582, SLC3A1, EPHB2, PF4, NAPSA, RNF6, STX16, SLC25A51, CASP9, BMP8B, ARHGEF33, TUSC2, AKR7L, BCAS2, DUSP8, EXOSC4, ZNF296, COQ10B, ASAH2B, DES, MAGOHB, GARIN1B, TBC1D26, RBM15, CFAP46,
MFSD8, PPP1R15B, SYK, DCAF17, CSF2RA, AC013264.1, GREB1, ZNF451, TMEM100, ACTG1P14, ADH1C, INTS2, VPS33A, ABRAXAS2, TNFRSF9, RP13-608F4.5, H2BC12L, EIF5A2, ZNF137P, TMEM145, TMEM41B, NCMAP, TNIP3, ADGRF1, RP11-463D19.2,
EGR1, ZFP2, LIN7C, PRR4, ZDHHC11, NRIP2, APOL2, ZFYVE28, PSMC1, PICK1, RP11-211N8.3, RP11-701H24.9, GRHL1, H2AC6, CDC20P1, RP13-512J5.1, CTD-2006C1.13, SLC30A2, AC003002.6, MDM2, TNFSF9, GOLGA6L22, SLC25A33, RAB21, ZBTB8B,
H2BC20P, ZBTB18, ZNF697, RBM14-RBM4, DNAJC14, H4C8, AC241585.1, RBM47, SENP5, GLB1L3, RP11-561C5.4, RP11-515E23.1, UFD1, NEIL2, RP11-274B21.12, IRGQ, FUT1, C1D, ZNF808, DGLUCY, LMAN2L, MGAT4C, ANAPC10, PNPO, TFPT,
PKD1L2, CCL7, ZNF280B, TECPR1, FOS, TMC7, NUP42, IFRD1, CIMIP2A, FSBP, POTEI, EBLN2, RCHY1, KMO, ZNF613, SPDYE10, CPEB3, TMEM205, ZC3H11D, LIN7B, STXBP6, OSBPL2, PNPT1, IER3, MIGA1,
DNAJB4, FAM86FP, PATL2, GCNT4, SEC11C, LA16C-431H6.6, ZNG1E, KLRA1P, NT5C3A, MPV17L, PDE11A, CARD14, H1-2, ZFAND2A, ZNF490, VEGFD, C3orf38, AZIN2, ASGR1, DAGLA, GADD45A, STAG3L4, NUDT13, TARS2, SLC26A8,
HYPK, KIF17, PCDH12, LYPD5, SLC26A11, MOCS3, GALNT12, CFAP45, ODAD1, DRC5, SELENOH, RP5-1000K24.2, AC017081.1, AC104532.2, TSNAX, SLC67A2, PTPDC1, NIBAN3, RASGRF2, GDPGP1, ACYP1, ZNF226, CATSPER3, P2RX5, PAQR3,
CDH17, GOLGA8K, BUD23, TBC1D3I, ATP7B, ZNF274, PFDN6, CALB1, ING1, TBC1D3L, POT1, LRRC37A5P, TSLIG1, ZNF550, RP11-49K24.6, PF4V1, PILRA, CTD-2021A8.2, GIN1, STX17, BTG2, RP11-206L10.8, DUSP5, DOP1A, UTP3,
TPPP, RNF32, CES3, YRDC, FAM151B, LMNTD2, KCTD6, SLC25A4, RO60, SOHLH2, PECR, MTCP1, ST8SIA5, COX17, JMJD6, POLR3F, CEP85L, RAVER2, CXCL2, CHKB-CPT1B, AC017081.3, C15orf40, MCTS2, RP11-33B1.1, PTS

Down-regulated or lower (250):
SPAAR, KCTD7, SLC14A2, SNRNP200, RP1-130H16.18, AP003068.18, CDK14, LA16C-3G11.7, AP003419.11, ATN1, HSDL2, PEX11B, PTPN2, ACBD7, ABC13-48559800H2.1, PLCE1, URGCP-MRPS24, MAPDA, ANP32AP1, RP11-903H12.5, EIF3FP3, MBNL3, CACNA1C, ISOC1, NFIX,
OR7E7P, AGBL5, MTURN, SAMD4A, PARD3B, DVL2, CLNS1A, GALNT11, BCAT2, DENND1A, RP5-994D16.11, TMEM237, C8orf88, SRPK2, NCBP3, ZNF768, BAHCC1, EEF1A1P14, NUGGC, SMC6, ANGPTL7, ARHGEF6, PTK2, ERMAP, EEF1A1P9,
ZHX3, RP11-33O4.2, BEST4, JAZF1, FBRSL1, NXNL2, RTL8B, TMX2P1, FANCB, ACD, CTD-2369P2.12, SPATA31H1, DNAAF5, DLEU1, CAMK2N2, RP11-793H13.10, RP11-512M8.5, BEND6, DTX4, HNRNPUL1, DNASE1L2, MINK1, NUP188, XXBAC-B562F10.11, TBL1X,
ATP8B2, NFIC, FARP1, GUSBP5, POU5F1, NACAD, APPL2, CAD, RP11-646I6.3, PXMP4, EID1, MAPKBP1, KBTBD4, CALHM5, SRM, SLC66A2, GEMIN2, AR, KRT5, TSPAN5, CMC4, MSANTD3, PRR14, PLXNB2, SGMS1,
ZC3H13, ZNF385A, LRBA, SNAI3, ELOA, MEN1, NCAM2, MTCO1P2, FAM169BP, MED14, KRT4, CCDC88A, TTLL12, DNAJC8, BRD7, NEO1, AC009065.1, KLHL30, AC007192.4, TRMT5, EEF1A1P5, NUDT3, EMP2, PABPC1, TNS2,
EEF1A1P12, HBS1L, SKP2, TINF2, POLE3, SMARCC2, PCSK5, AC019097.7, RBPJ, ADGRA2, C1orf74, ARAF, RASA4DP, MAP1LC3C, C1QL1, CREBL2, SFRP4, FERMT2, UNG, TCF7L1, SNX30, CASP3, PABPC4, MTRFR, RP4-682C21.2,
CNTRL, POC1B-GALNT4, ANKRD44, DESI2, SYT15, RP11-673E1.3, DNAJB6, SUCLG2, MTCO3P12, UBE4B, EXTL2, CKAP5, ERLIN1, RMND5A, CTDSP2, SMARCE1, PABPC3, CDKN2C, CTB-63M22.1, SS18L2, CNOT9, SF3B4, SGCD, CTDSP1, ROS1,
CWC27, AC073333.1, PPP1R3G, RAB30, RBL2, IL17D, HMGB1P5, TOB2, KANK1, RNF103-CHMP3, C9orf40, ZNF704, KANK2, ZNF519, RARA, CADM4, PPIP5K2, PPM1M, COMP, SCAF11, GABRP, CNRIP1, WTIP, OLFML2B, RP5-1063M23.3,
TNFSF12, TMX2-CTNND1, LUZP1, ABI1, MYRF, ST6GALNAC4, NAA50, NAPEPLD, SUPT16H, ACTL10, PTPN21, FAP, RP11-309L24.4, GATD1, SBF2, NUP62, DCP1A, ELF2, CNPY4, SAXO4, GRM4, APH1A, GID8, NLN, PMEPA1,
CTD-2319I12.10, RAVER1, C1GALT1C1L, TRABD2B, ETV2, RHOBTB1, AL031664.1, MIMS2, NXPH3, THRB, FAM110A, SLC35E1, RP11-717K11.2, MAML1, MAEA, MTCO1P22, C1QTNF7, MOSPD3, FOXP4, CILK1, TMEM37, RP5-1187M17.10, GS1-393G12.13, HIF1AN, PCDHGA11

Gene list: De-Differentiated Over-Expressing Mir-138 Mir-181Ab1 GSE109108 1
Study: GSE109108
